Saga Rewire Somatic Mescs Rnaseq GSE67691 1
Mus musculus, Enrichr library RNAseq Automatic GEO Signatures Mouse

Study: GSE67691
Set type: genes differentially expressed between conditions of a GEO RNA-seq study

Up-regulated or higher (250):
Elf5, Flt3, Rps11-ps1, Mst1r, Gm14822, Spaca6, Gm8425, Nrk, Rab43, Arsb, Gm10300, Slc40a1, Podxl, Gm11353, Hand1, Ifi27, Ltb, Gsc, Gprc5c, Gm13477, Gm14633, Med12l, Gm14308, Aacs, Timp2,
Frmpd1, Duxbl1, Stra6, 1810049J17Rik, Erbb3, Iglon5, Gm12895, Snrpn, Oprd1, Gm18588, Zfpm2, Gm45062, Slc2a6, Gm13436, Sfmbt2, 4921536K21Rik, Prph2, Cdkn2b, Gm10600, Gm38317, Afap1, Krt8, Comp, Gm5564, Igf2,
Sema5a, Gramd1c, Ubtfl1, GM11237, Svep1, Gm12941, Acat3, Tnfaip8l2, Gm10295, Tnfrsf12a, Mex3b, Zfp968, Rnf128, Rab27b, RP24-77E13.10, Impdh2-ps, Gm28539, Gm38393, 1700109H08Rik, Rex1bd, Gsc2, Snurf, Pkd1l2, Gm2606, Nr2f6,
Slc6a18, Lrrc32, Gm12922, Gm21778, Ntn4, Lrat, Zc3hav1l, Gm13370, Dmrt3, Gm8116, Serpine1, Ccdc80, Smlr1, Dmrta2, Cavin1, Fam89a, Pla2r1, Cyp26b1, Gm8177, Plk3, Prokr2, Ghr, Aard, Rpl36-ps12, Fbn1,
Adamts15, Aldh8a1, Cd248, Jund, Pnma1, Samd14, Gm6542, Hook3, Zbtb7b, Gm8337, Gal3st2b, Anapc10, Herc6, Dcaf12l1, Peg12, Osm, Coro6, Nicol1, Gm20547, Parm1, Tfpi, Zxdb, Lgals1, Nsdhl, Smim22,
Slc25a29, Gdpd3, Snx22, Lmx1b, Ttc9b, Btnl9, Vegfd, Pygo1, Pth1r, Gm12712, Pabir1, Hoxc9, Rhcg, CAAA01147332.1, S100a7a, Pla2g4a, Tmprss11b, Xlr3b, Gpr153, Lhfpl2, Gcgr, Fbln2, Cyp4v3, Col5a1, Atp6-ps,
Col1a1, Agrp, HIST1H2AP, Kctd1, Piezo2, P4ha3, Nanp, Ikzf1, Dhx58, Peg10, Six5, Rpsa-ps1, Gm5611, Fam13a, Gm12161, Steap2, Tmem176b, Fgfbp1, Gbp2b, Pam16, GM26602, RP23-402O17.1, En2, Anxa5, Fam89b,
Gm10240, Rhov, Tektip1, Zfp579, Afm, Crlf1, Akt1, Thbs1, Bmp2, Rpl6l, Lrrn3, Syde2, C3ar1, H2-T24, Plch2, Gatad1, Magea9, Dnai4, Eva1b, Ap2m1-ps, Csrnp1, Tacstd2, Gm12896, Gm45234, Gm6981,
Fgfr2, Rps6-ps4, Fhl1, Mfrp, Nfatc3, Gabrb2, Mcoln3, Cdkl2, Col5a2, Gm17709, Veph1, Ankrd13b, Slc25a4, Gm7887, Gsn, T, Sh2b3, Dnaja4, Crxos, Gm44638, Rpl17-ps9, Kctd11, Lox, Gm4204, Wnk3,
AU015836, Gm3055, Col12a1, Rpl30-ps10, Igfbp3, Runx2, Gm10916, Gm3752, Ctdspl, Gm8325, Adamts19, Il17re, Mfhas1, Krt18, Fgfbp3, Add2, Flt1, Calhm6, Hmg20b, Gpr75, Gm15429, Rpl23a-ps3, GM10719, Clgn, Upk1a

Down-regulated or lower (250):
A530064D06RIK, Aamp, Accsl, Adm2, Adrb1, AI854703, Aldh18a1, Alox8, Amd-ps3, Amz1, Anapc4, Ankrd44, Hap1, Apoo-ps, Arl14ep, Atg14, Avil, BB287469, BC089491, Btnl10, C1galt1c1, C1qtnf5, C5ar2, Cab39, Cacng5,
Calca, Capn11, Catip, Catsperz, Ccdc24, Cd72, Cd86, Ces5a, Cfap52, Cfb, Chac1, Chd5, Chga, Cisd3, Clnk, Cnot9, Cobl, Cops9, Cphx1, Creb1, Creb5, Cryl1, Cth, Cts8, Cul3,
Cxcl15, Ddx18, Dlg2, Dll1, Dmrtc1c1, Dock2, Eef1b2, Erg, Fam124a, Fam25a, Farsb, Fastkd2, Fbxo16, Fgf10, Fgg, Fzd5, Galnt15, Galnt6, Gdpd2, Ghitm, Gli2, Glp1r, Glyat, Gm10132, Gm10171,
Gm11185, Gm11489, Gm12033, Gm12792, Gm12902, Gm12917, Gm13244, Gm13249, Gm13461, Gm14434, Gm14760, Gm15501, GM15662, Gm15807, Gm16103, GM17374, Gm20518, Gm20775, Gm21969, Gm2445, Gm28035, Gm28042, Gm29397, Gm3052, Gm37240,
Gm38392, Gm42421, GM43738, Gm4518, Gm5878, Gm5989, Gm7337, Gm7609, Gm8108, Gm8424, Gm9385, Gm9522, Gngt1, Gpt2, Grk3, Gtf3c3, Gulo, Haus5, Hck, Helz2, Hes2, Hoga1, Hrk, Hs3st1, Hspe1,
Ift54, Ift88, Il2rg, Isoc2a, Jam2, Kat2a, Klf5, Klk10, Kpna2-ps, Lamtor3l, Lonrf3, Lypd3, Lyrm7, Gck, Mapt, Mcf2, Mfap1a, Mfap1b, Mlh3, Mpc1l, Mpzl2, Msln, Mslnl, Mtrnr2l7, Myo1a,
Ncf1, Nckap5, Ndufa10, Ndufs1, Nkx6-3, Noxred1, Nppc, Nr0b1, Ntn5, Nucleolin, Oasl1, Obox6, Olfml1, Or8d4, Ormdl1, Ovgp1, P2rx7, Pcdhga4, Pcdhga9, Pcdhgb8, Pck2, Pde1b, Peli2, Pex5l, Phf11d,
Phlda2, Pld4, Plp2rt, Pou2f3, Proca1, Prodh2, Prss12, Prss30, Pspc1, Ptma, Ptprr, Rab17, Relch, Rnf17, Rnf25, RP23-145I16.3, RP23-413F14.3, Rpgrip1, Rpl10-ps1, Rpl3l, Rpl5-ps2, Rpl8, Rpl9-ps6, Rps18-ps3, Rps24,
Rps25-ps1, Rsph3a, Tdh, Sepsecs, Serf2, Serpinb6c, Sfrp1, Slc67a1, Slurp1, Stat4, Stc2, Styx, Sumo1, Supt16, Sycp1, Tafa3, Tescl, Tgfbi, Tinf2, Tmc4, Tmed2b, Tmem117, Tmem181a, Tmod1, Tnfsf12,
Tpt1, Tpt1-ps3, Trim66, Tsc2, Tsc22d1, Ttc17, Unc5cl, Vps4b, Wdhd1, Xrcc5, Ywhaq-ps3, Zbtb7c, Zcchc4, Zfp1003, Zfp169, Zfp39, Zfp472, Zfp536, Zfp61, Zfp612, Zfp781b, Zfp873, Zkscan1, Znf41-ps, Zxda
